# DINACICLIB

Organism: Homo sapiens
Source: PTMsigDB
Category: sites that change under a drug in P100 assays

Proteins with sites that go up (52):
- ACAP2 (ArfGAP with coiled-coil, ankyrin repeat and PH domains 2): S521 up
- MAPK3 (mitogen-activated protein kinase 3): Y204 up
- GAS2L1 (growth arrest specific 2 like 1): S316 up
- MISP (mitotic spindle positioning): S394 up
- ARHGAP35 (Rho GTPase activating protein 35): S1179 up
- TNNI2 (troponin I2, fast skeletal type): S118 up
- TASOR (transcription activation suppressor): T921 up
- ZNF740 (zinc finger protein 740): S44 up
- RPS3 (ribosomal protein S3): T220 up
- BAG3 (BAG cochaperone 3): S173 up
- EIF4G1 (eukaryotic translation initiation factor 4 gamma 1): S1187 up
- MAP1S (microtubule associated protein 1S): S582 up
- MAP1B (microtubule associated protein 1B): T1949 up
- GIGYF2 (GRB10 interacting GYF protein 2): S30 up
- PDPK1 (3-phosphoinositide dependent protein kinase 1): T37 up
- DPYSL2 (dihydropyrimidinase like 2): S522 up; T509 up
- KLF13 (KLF transcription factor 13): S162 up
- SMARCA5 (SNF2 related chromatin remodeling ATPase 5): S116 up
- PRP4K (pre-mRNA processing factor kinase PRP4K): Y849 up
- EEF2 (eukaryotic translation elongation factor 2): T57 up
- ARHGAP23 (Rho GTPase activating protein 23): S423 up
- HMCES (5-hydroxymethylcytosine binding, ES cell specific): S295 up
- CLIP1 (CAP-Gly domain containing linker protein 1): S195 up
- CNOT12 (CCR4-NOT transcription complex subunit 12): S672 up
- MTUS1 (microtubule associated scaffold protein 1): S1245 up
- MAP3K11 (mitogen-activated protein kinase kinase kinase 11): S524 up
- HSF1 (heat shock transcription factor 1): S363 up
- CBS (cystathionine beta-synthase): S199 up
- MARCKSL1 (MARCKS like 1): S36 up
- PPIG (peptidylprolyl isomerase G): S356 up
- NUP93 (nucleoporin 93): T766 up
- SYNPO2 (synaptopodin 2): S930 up
- KIAA0232 (KIAA0232): S1103 up
- GEMIN7 (gem nuclear organelle associated protein 7): T3 up
- INO80C (INO80 complex subunit C): S26 up
- RSL1D1 (ribosomal L1 domain containing 1): S361 up
- RPL23A (ribosomal protein L23a): T42 up
- CRACDL (CRACD like): T837 up
- TOP2A (DNA topoisomerase II alpha): S4 up
- LARP1 (La ribonucleoprotein 1, translational regulator): S554 up
- LIN54 (lin-54 DREAM MuvB core complex component): S310 up
- FGD1 (FYVE, RhoGEF and PH domain containing 1): S135 up
- DES (desmin): S68 up
- LBR (lamin B receptor): S99 up
- SPHK2 (sphingosine kinase 2): S387 up
- ALS2 (alsin Rho guanine nucleotide exchange factor ALS2): S1335 up
- RETREG3 (reticulophagy regulator family member 3): S320 up
- SUGP1 (SURP and G-patch domain containing 1): S485 up
- INF2 (inverted formin 2): S359 up
- C9orf78 (chromosome 9 open reading frame 78): T253 up
- TFPT (TCF3 fusion partner): S249 up
- CDC25B (cell division cycle 25B): S321 up

Proteins with sites that go down (82):
- ADD3 (adducin 3): S681 down
- AHNAK (AHNAK nucleoprotein): S5448 down
- AKT1S1 (AKT1 substrate 1): T246 down
- ALYREF (Aly/REF export factor): S8 down
- ANKZF1 (ankyrin repeat and zinc finger peptidyl tRNA hydrolase 1): S361 down
- ANP32A (acidic nuclear phosphoprotein 32 family member A): S17 down
- ARK2N (arkadia (RNF111) N-terminal like PKA signaling regulator 2N): S145 down
- CCDC137 (coiled-coil domain containing 137): S19 down
- CEP131 (centrosomal protein 131): S78 down
- CEP170 (centrosomal protein 170): S359 down
- CSNK1D (casein kinase 1 delta): S331 down
- CTNND1 (catenin delta 1): S252 down; S268 down; S352 down
- DBNL (drebrin like): S269 down
- DDX21 (DExD-box helicase 21): S71 down
- DIP2C (DIP2 acetate--CoA ligase C (putative)): S89 down
- DNTTIP2 (deoxynucleotidyltransferase terminal interacting protein 2): T232 down
- DOCK7 (dedicator of cytokinesis 7): S929 down
- EIF4EBP1 (eukaryotic translation initiation factor 4E binding protein 1): S65 down
- EIF4G3 (eukaryotic translation initiation factor 4 gamma 3): S1156 down
- FMNL2 (formin like 2): S171 down
- GLYR1 (glyoxylate reductase 1 homolog): S130 down
- GPS1 (G protein pathway suppressor 1): S474 down
- H1-4 (H1.4 linker histone, cluster member): T18 down
- HDGFL2 (HDGF like 2): S454 down
- HMGA1 (high mobility group AT-hook 1): S9 down
- HMGN2 (high mobility group nucleosomal binding domain 2): S29 down
- HNRNPM (heterogeneous nuclear ribonucleoprotein M): S575 down
- IQSEC1 (IQ motif and Sec7 domain ArfGEF 1): S417 down
- IRS1 (insulin receptor substrate 1): S1101 down
- LAD1 (ladinin 1): S394 down
- LASP1 (LIM and SH3 protein 1): T104 down
- LMNA (lamin A/C): S22 down
- LMNB1 (lamin B1): S393 down
- LRRC1 (leucine rich repeat containing 1): T480 down
- MAP4 (microtubule associated protein 4): S1010 down; S941 down
- MAP7D1 (MAP7 domain containing 1): S232 down
- MED19 (mediator complex subunit 19): S226 down
- MKI67 (marker of proliferation Ki-67): S648 down
- MLLT11 (MLLT11 transcription factor 7 cofactor): S84 down
- MPRIP (myosin phosphatase Rho interacting protein): S993 down
- NOLC1 (nucleolar and coiled-body phosphoprotein 1): S508 down; T610 down
- NPM1 (nucleophosmin 1): S254 down; S254 down; T237 down; T199 down
- NUCLEOLIN (nucleolin multifunctional protein): T121 down; T76 down
- NUMA1 (nuclear mitotic apparatus protein 1): S1862 down
- PAK4 (p21 (RAC1) activated kinase 4): S181 down
- PCF11 (PCF11 cleavage and polyadenylation factor subunit): S777 down
- PCIF1 (phosphorylated CTD interacting factor 1): S116 down
- PHLDB1 (pleckstrin homology like domain family B member 1): S520 down
- PI4KB (phosphatidylinositol 4-kinase beta): S428 down
- PLEC (plectin): S21 down; T4030 down
- PML (PML nuclear body scaffold): S527 down
- POU2F1 (POU class 2 homeobox 1): S448 down
- PPFIA1 (PPFI scaffold protein A1): S763 down
- PPP1R12A (protein phosphatase 1 regulatory subunit 12A): S507 down; S445 down
- PRC1 (protein regulator of cytokinesis 1): T481 down
- PRRC2C (proline rich coiled-coil 2C): S1013 down
- PSMD11 (proteasome 26S subunit, non-ATPase 11): S14 down
- PUM1 (pumilio RNA binding family member 1): S209 down
- RCOR3 (REST corepressor 3): S156 down
- REXO4 (RNA exonuclease 4): S15 down
- RIF1 (replication timing regulatory factor 1): S2176 down
- RSF1 (remodeling and spacing factor 1): S570 down
- SARM1 (sterile alpha and TIR motif containing 1): S548 down
- SEPTIN9 (septin 9): S23 down; S30 down
- SIN3A (SIN3 transcription regulator family member A): S860 down
- SLAIN2 (SLAIN family member 2): S366 down
- SMARCAL1 (SNF2 related chromatin remodeling annealing helicase 1): S112 down
- SMG9 (SMG9 nonsense mediated mRNA decay factor): S32 down
- SPG11 (SPG11 vesicle trafficking associated, spatacsin): S1955 down
- SRRM2 (serine/arginine repetitive matrix 2): S876 down; S2702 down
- SRSF11 (serine and arginine rich splicing factor 11): S449 down
- SSH3 (slingshot protein phosphatase 3): S37 down
- STIM1 (stromal interaction molecule 1): S618 down
- SYNRG (synergin gamma): T1100 down
- TAOK1 (TAO kinase 1): S965 down
- TMPO (thymopoietin): S306 down
- TPD52L2 (TPD52 like 2): S166 down
- TPM2 (tropomyosin 2): S283 down
- TTYH3 (tweety family member 3): S496 down
- WAC (WW domain containing adaptor with coiled-coil): S64 down
- WAPL (WAPL cohesin release factor): S221 down
- ZNF521 (zinc finger protein 521): S273 down

Proteins with sites that go both ways (2):
- SRRM1 (serine and arginine repetitive matrix 1): S450 down; S638 up
- TK1 (thymidine kinase 1): S13 up; S231 down
